Organism: Homo sapiens
Source: DSigDB
Evidence: expression signature from Connectivity Map microarrays

Down in HL60 cells (389):
CROCCP2, CHEK1, SCAF8, RPL37A, PECAM1, HMGXB4, DGKZ, CD86, HIRIP3, ALCAM, SPC25, FUT4, ENPP2, CD69, RIN3, LCP2, PRP4K, CSTF1, FUBP1, ENSA, CYP1B1, TRIM8, ACVR1B, ADAM10, TRAC,
CLK2, RGS2, ZBTB1, BHLHE40, TNFAIP8, NUP85, RGS19, WT1, EID1, NLRP3, ZCCHC2, NFE2, MTR, PAPOLA, HNRNPR, SRSF6, IPO9, RUNX1, SERPINB1, CEBPB, CXCL8, NHLRC2, CTBP1, CCND3, ECT2,
UTP25, OSTM1, ALOX5, CKLF, DCTN6, LACTB2, LYRM2, WIPF1, MGA, BCL2L2, ELK3, EVI2A, CXCR4, BET1, GATAD1, TREM1, RDX, SAMSN1, NAV3, SLC25A11, FBXO16, MRPL17, PHLDA1, TWIST1, PDGFC,
GNB5, IPO7, QKI, MSH6, SRSF1, DOCK10, MRPL57, CREBL2, BCL11A, IQGAP2, CTPS1, POGK, PTPRE, CKLF-CMTM1, BTN3A2, BCLAF1, MT1E, C3AR1, CCNE2, RYK, NMD3, TBC1D8, LPL, HNRNPD, CCL4,
TARDBP, IFNGR2, ZMIZ1, SPTBN1, SLC35A5, CYTIP, ZNF395, DDX17, OLIG2, IL1RN, CD300A, GNG10, CCL3L1, ZNF207, IRF8, LMO2, PLA2G4A, DENND4A, ZNF706, PUS1, ITGA4, IFI16, IMPA1, PTGS1, STAU2,
PLPP1, NEDD9, ADNP, ACSL4, EIF4G3, FLI1, IVNS1ABP, NETO2, PEX11B, SPG11, CTBP2, FCGR1A, CCL3, ZBED5, CD14, ADCY9, PNISR, RASSF2, ZNF318, CREBZF, DCK, MIR612, GTF3C2, TGFBR2, MYC,
F8A3, PDHB, CCR2, TNF, RRAGA, H1-10, COMMD8, TUBG1, TRAF3IP3, OPA1, FAM111A, KHNYN, ZNHIT6, CSTF2T, CCR1, ZNF518A, DDX18, NCF1, MYB, CDC7, KIF2A, HLX, SMC2, NSMCE4A, F8A2,
ZNF217, N4BP2L2, RGS13, TNS3, ADO, RGS1, NOC3L, NUP58, RCAN1, GEMIN6, TMEM168, TLR2, CLEC5A, FAM20B, MTX2, AGL, INAVA, MAD2L1, SAXO6, SETDB1, CTDSP1, CHST12, FAM216A, FCGR1BP, PLIN2,
NUDT15, KIF21B, RPS6KA1, PHF3, NCF1B, EXOSC4, MYOF, CRLF3, SYNCRIP, NIF3L1, GALNT7, MCM2, KIF15, GIT2, BTG2, GSAP, KCNN4, TNFAIP3, TRIM14, BCL2A1, EMC2, ADCY7, TRMT11, COQ2, PBK,
USP34, TARP, SLC16A3, RRM2, TMEM158, NEK4, PURA, POLR3E, HGF, RBM12, ARID5B, TGIF1, NCF1C, NBN, PTPN6, ETNK1, HMGB3, CSF2RA, CCL3L3, TRIM13, FIRRM, CENPI, CLEC7A, SRSF10, BTN3A3,
IER3, DIMT1, TRIM27, POP5, RNASE6, CASD1, POLI, AKAP11, PUM2, RIF1, PIK3CB, CCL20, RFC3, CLDND1, PLEKHA2, SMAD2, SYNE3, P2RX7, LYSET, MSH2, NR2C1, RHOQ, CRYBG1, EMP1, ADSS2,
F8A1, ST3GAL6, ZNF22, SNRNP27, SPP1, FRY, MCM4, NEAT1, SLC2A14, TMEM106B, MCM3, PLAUR, ARL1, CYREN, PARP4, EFR3A, MALT1, NRP1, RBPJ, RESF1, ZNF292, SERPINB2, LIPT1, NCF2, IRAK3,
RUNX1-IT1, EMG1, FANCG, ZNF573, NAB1, RETREG1, LEPROT, PSRC1, VPS37A, KBTBD11, RXRA, SREK1, CEBPE, GCOM1, APPL1, RASA1, PIGC, TMPO, FANCF, COG8, RCBTB2, LPAR6, MNDA, MLX, NR3C1,
CPOX, PTPN22, LSM6, CENPC, SLC43A3, POLR2M, BRD7, MED21, SLA, GINS1, NUP107, MSL1, CCL2, LRRC8B, EIF2AK2, LOC101060521, SLC2A3, GFI1, EPB41L3, TRGC2, IMP3, CDC42EP3, MDFIC, PDGFA, FNDC3B,
SP3, HILPDA, NEIL3, DENND4B, LOC100505991, RRP15, FCGR1CP, POGZ, RAB27A, IPCEF1, PDF, LCMT2, HK2, PPCS, C6orf120, STX7, OGT, TNFRSF1B, LEPROTL1, SUCLA2, LOC100506403, TTF2, ARMCX5, COG2, GALC,
TCF7L2, IKBKB, PTGER2, ZFP36L2, ARFIP1, HNRNPDL, LTB, WSB1, DYNC1I2, LOC100272216, P2RX4, GMIP, DDX47, UMPS

Up in HL60 cells (184):
RBM8A, DCP1A, STIP1, ID2, SNORD14C, H3-3A, HSP90AB1, HSPE1, H3C7, EFNB2, UBBP1, SCG5, RC3H2, WASL, DNAJB1, CHAC1, H2BC4, N4BP2L2, VCP, IP6K2, ING1, MIR4738, CKS2, H3C4, HSP90AA1,
GCLM, H3C10, DNAJA1, PMAIP1, LOC100506639, CASP3, H3C6, ABHD3, BUD31, SOD1, TOB1, TRA2B, RIT1, JMJD6, OSBP, HSPA5, MAP1LC3B, CEL, HSPA4L, HEXIM1, ERP44, AHSA1, PHLDA2, UBBP4, UGDH,
SLC25A44, H2AC6, H2BC10, CACYBP, H1-6, HBS1L, PPP1R15A, EIF2AK3, RSRC2, FKBP4, BRD2, UBE2I, GADD45A, ERVK3-2, NXF1, CDR2, BAMBI, DNAJB9, CNOT4, ACSL3, CCT6A, DESI2, TCP1, LOC100129518, KLHL21,
APPBP2, ZMYM5, BANP, SFPQ, MIR22HG, KLHL24, H3C11, WDR47, FAM53C, KCNAB1, ATF3, ALDH8A1, GCH1, ARF4, H3C12, DNAJB4, AVIL, ZBTB35, SLC7A11, RAPGEF2, ZC3HAV1, EOGT, CSRNP2, HSPB1, HSPA14,
TUBB2A, H3C8, H2BC12, GLS, SLC15A2, H3C3, H2BC9, TOB2, H2BC7, CALM2, RNF114, MAPKAPK5-AS1, ACBD3, H2AC19, H3C1, HSPH1, AMD1, EIF5, BCAS2, HMOX1, IER5, ZBTB43, MICOS10P1, IDH1, ZNF654,
PPM1D, SEC24D, MYBL1, UBE2G1, CRK, CALM3, GCM1, H2BC5, HSPA1A, H2BC8, TMEM135, KANSL2, RYBP, TENT5A, SLC3A2, HERPUD1, RSL1D1, H2BC6, SAP18, DNAJB6, SUCO, SNIP1, ZBTB11, DDX52, ETF1,
MSH4, H2BC12L, SQSTM1, BAG3, SERPINI1, MRPL18, MIR22, TUFT1, PSMD11, RBBP6, HSPA6, H2AC18, ID2B, ZNF451, H2AC7, CALM1, CTH, SNORA29, PCF11, CHRNA10, HSPA1B, SOD2, ATP1B1, H3C2, SNORD14D,
DDIT3, ZNF222, KCTD5, HSPA8, HIC2, GFPT1, SLC33A1, H3-3B, SMIM7

Down in MCF7 cells (262):
ACKR3, ACVR1B, ADORA2B, AKAP1, AKAP12, ALMS1, AMIGO2, ANKRD36B, APOOL, APPL1, AREG, ARHGAP8, ARID5B, ARMCX1, ARMCX5, ATM, ATP5F1C, B3GALNT1, B3GNT2, BAMBI, BBS10, BCAR3, BCL2L2, BICD1, BRINP3,
BRWD1, C1D, C1GALT1C1, C3orf52, C6orf120, CASD1, CBFA2T3, CBX6, CCNE2, CDK12, CELSR2, CENPB, CENPC, CENPI, CFDP1, CHST12, CITED2, CLDN4, CLK2, COX20, CPOX, CREBZF, CROCCP2, CSTF1, CSTF2T,
CTDSP1, CXCL12, CYP1B1, DBT, DDX28, DDX47, DFFB, DIPK1A, DKK1, DNAJC22, DOLK, DR1, DYRK2, EGR3, EID1, EIF4E, ELF3, ELK3, ENDOD1, ENPP4, ENSA, EPHA4, EPS15, ERCC6L, ESR1,
ETAA1, FJX1, FOXA1, FUT9, FYCO1, FZD2, FZD4, GABPB1-IT1, GATA3, GEMIN4, GEMIN6, GHR, GINS4, GNL3L, GNPTAB, GPRC5A, GREB1, GTF2H2B, HES1, HILPDA, HIRA, HNRNPD, HOXC6, IGF1R, IMP3,
INHBB, IRS1, IVD, JADE2, KANK1, KCNJ3, KCNK1, KDM4B, KIF1B, KLHL9, KNOP1, LCMT2, LOC100272216, LOC100287590, LRP8, MAGI1, MARCKS, MAT2A, MAVS, MBD5, MCM3AP-AS1, MED13L, MED7, MEIS3P1, METTL18,
METTL3, MEX3D, MGA, MLH3, MMP16, MOGS, MPRIP, MPZL2, MRTFB, MSL1, NACC2, NDST1, NFATC2IP, NFIB, NFYA, NHLRC2, NINL, NPY1R, NR2F2, NTAQ1, NUP210, OGT, ONECUT2, P2RY2, PANK4,
PAQR3, PCDH7, PCDHA1, PCDHA10, PCDHA11, PCDHA12, PCDHA13, PCDHA2, PCDHA3, PCDHA4, PCDHA5, PCDHA6, PCDHA7, PCDHA8, PCDHA9, PCDHAC1, PCDHAC2, PDS5B, PEX11B, PGRMC2, PIK3R1, PKP4, PLK2, POLR2J2, POLR2J3,
POLR2J4, POLR3B, PPAN, PPAN-P2RY11, PPM1A, PPP1R3D, PRMT2, PRP4K, PRR15L, PRR5-ARHGAP8, RAD1, RANBP6, RASGRP1, RBM12, RCC1, RET, RIOX1, RPL37A, RRS1, RXRA, SAXO6, SEMA4C, SERF1A, SERF1B, SGSH,
SKIL, SKP2, SLC11A2, SLC2A10, SLC35A3, SLC35A5, SLC61A1, SLC6A14, SMAD3, SMAD5, SMUG1, SNX27, SOS2, SOX4, SPATA7, SPCS3, SPDYE2, SUGP2, SUOX, SYNJ2BP, SYNJ2BP-COX16, TACSTD2, TAF1D, TCEAL1, TFAP2A,
THBS1, TMEM185B, TOB1, TRMT11, TRPS1, TSEN2, TSKU, TTF2, UNKL, UPK3BL1, USP46, UTP25, VAMP4, VANGL1, VAV3, WDR5B, ZBED5, ZBED8, ZBTB14, ZBTB3, ZC3H4, ZDHHC13, ZDHHC17, ZFP36L1, ZFP36L2,
ZIC1, ZMYND8, ZNF174, ZNF248, ZNF318, ZNF33B, ZNF512B, ZNF573, ZNF587B, ZNF652, ZNF764, ZNF83

Up in MCF7 cells (216):
ABCA11P, ABHD17B, ADM, ADPRM, AFTPH, AKAP17A, AKAP8L, AMPD1, ARG2, ARID4A, ASNS, ATF3, ATF7IP2, ATG12, AVIL, BAAT, BANP, BMAL1, BRAP, BRD2, BRF2, C21orf91, C2orf42, CASP3, CBLL1,
CBX4, CDKN1A, CDKN2AIP, CHAC1, CLK1, CLK4, CREM, CSNK2A2, CSRNP2, CSRP2, CTSK, CX3CR1, DDIT3, DDIT4, DNAJA1, DNAJB1, DNAJB4, DNAJB6, DNAJB9, DUSP1, DUSP5, EAF2, EGR1, EIF2AK3, EIF2S2,
EIF5, ERVK3-2, ETS2, ETV5, FAM53C, FEM1C, FOS, FOSL1, GABARAPL1, GABARAPL3, GABPB1, GADD45A, GADD45B, GADD45G, GDF15, GLS, H2AC18, H2AC19, H2AC6, H2AC7, H2BC10, H2BC12, H2BC12L, H2BC17, H2BC4,
H2BC6, H2BC7, H2BC8, H3-3A, H3-3B, H3C1, H3C10, H3C11, H3C12, H3C2, H3C3, H3C4, H3C6, H3C7, H3C8, H4C1, H4C11, H4C12, H4C13, H4C14, H4C15, H4C16, H4C2, H4C3, H4C4,
H4C5, H4C6, H4C8, H4C9, HBEGF, HBS1L, HERPUD1, HMOX1, HNRNPA1, HNRNPDL, HSPA13, HSPA1A, HSPA1B, HSPA1L, HSPA4, HSPA4L, HSPA6, HSPH1, ID1, IER2, IER5, ING1, IP6K2, IQCB1, JMJD6,
JUN, KANSL2, KDM3A, KLF6, KLHL24, KRCC1, LINC00921, LOC157562, LRIF1, LRRC17, MAFF, MAFG, MAP1LC3B, MDM2, MIR22, MIR22HG, MIR4738, MTF1, MXD1, MYLIP, N4BP2L2, NFIL3, NUP88, NXF1, OSER1,
OSGIN1, PCF11, PCYT1A, PELI1, PGF, PGM3, PI4K2A, PLEKHO2, PMAIP1, PPM1D, PPP1R15A, PPP4R3A, PSMC2, PSMD11, RBBP6, RGS2, RIOK3, RIPK4, RND1, RSL1D1, RSRC2, RUBCN, SAP18, SAT1, SCG5,
SERPINH1, SERPINI1, SGK1, SLC1A4, SLC7A11, SMIM7, SNHG17, SNIP1, SOCS1, SPATA2, SPRY4, STK17A, TES, THAP9-AS1, TIPARP, TRA2B, TRIB3, TRIM36, TSC1, TUFT1, TXNL4B, UBBP1, UBBP4, USP15, USPL1,
VEGFA, WDR47, ZBTB11, ZBTB43, ZCCHC8, ZFAND5, ZFP36, ZMYM5, ZNF10, ZNF184, ZNF263, ZNF408, ZNF432, ZNF473, ZNF654, ZSCAN32

Compound: piperlongumine
